Aspirin-35 mg/kg in Corn Oil-Rat-Heart-3d
Rattus norvegicus, Enrichr library DrugMatrix

Set type: genes differentially expressed in rat or human cells and tissues after a compound
Resource: https://ntp.niehs.nih.gov/drugmatrix/

Up-regulated or higher (382):
Abra, Acaa2, Acadl, Acta1, Acta2, Actn2, Adam15, Afg3l2, Agrn, Akt1, Akt2, Alas1, Alox15, Alpk3, Anapc11, Anapc5, Anp32a, Aopep, Ap2m1, Arid2, Arl6ip5, Arl8b, Atf3, Atp1b1, Atp5f1a,
Atp5f1c, Atp5f1d, Atp5mc1, Atp5mc2, Atp5mc3, Atp5mf, Atp5pb, Atp5po, Atp6v1f, Babam1, Babam2, Baiap2, Bckdhb, Bri3, Btbd1, Btf3, Bzw2, C10h5orf15, C19h1orf198, C1qc, Casq1, Casq2, Cav1, Cavin1, Cavin2,
Cavin3, Ccn2, Ccni, Cd36, Cd48, Cd63, Cd74, Cdh13, Cdk19, Cept1, Chrna1, Ciao2b, Cidea, Cipc, Cisd1, Ckm, Clic2, Clic4, Cnn2, Cnot8, Col4a1, Col4a5, Col5a3, Copg1, Cops6,
Copz1, Cox17, Cox18, Cox5a, Cox6a2, Cpd, Cpt2, Crat, Cryab, Cs, Csde1, Csrp1, Csrp3, Cstb, Ctdsp1, Ctla2a, Ctsd, Ctsh, Cul3, Cuta, Cycs, Cyp26b1, Dazap1, Dcn, Dcph1,
Ddx24, Dot1l, Dstn, Dynll1, Dynll2, Echs1, Eci3, Eef2, Efr3a, Egln1, Ehd2, Ehd4, Eif3a, Eln, Emc10, Eml2, Enc1, Enpep, Ergic1, Esd, Etfb, Ezr, Fabp4, Fads3, Fam89b,
Fblim1, Fermt2, Fez2, Fhl1, Fhl2, Gadd45a, Gja1, Gnb1, Got2, Gstm5, Gstp1, Hacd1, Hadh, Hcfc1r1, Hip1, Hipk2, Hopx, Hsf1, Hspa4, Hspa8, Hspb3, Hspb7, Hspb8, Hspe1, Idh3g,
Ifngr1, Immt, Inha, Inpp5a, Irf7, Itgb1, Itgb1bp2, Itm2c, Kcnk3, Kgd4, Kiaa1191, Klc1, Klf9, Klhl41, Pnp, Kmt5a, Lamb1, Lamp2, Ldb3, Ldha, Ldhal1, Ldhb, Lgals1, Lgals3bp, Lhfpl6,
Lman1, Lmcd1, Lmod2, LOC100125365, LOC690109, Loxl1, Lrpprc, Lrrfip2, Lsm5, Lypla2, Macrod1, Mapk8ip1, Mapt, Mau2, Mdh2, Mfap5, Mfge8, Mfn1, Mgp, Micos10, Mif, Mims1, Mpc1, Mrfap1, Mrpl16,
Mrpl17, Mrpl21, Mrpl43, Mrpl45, Mrps12, Mrps16, Mrps18a, Mrps5, Mrps7, Msh2, Mtmr6, Mtx2, Mxd4, Myl3, Mylk3, Nap1l4, Ndufa3, Ndufa5, Ndufb10, Ndufb5, Ndufb7, Ndufb8, Ndufs7, Nfib, Nme2,
Nnt, Nop10, Nptn, Nr0b2, Nrep, Nudt4, Ola1, Oxa1l, Oxr1, Pabir1, Pacc1, Pafah1b1, Palm2akap2, Park7, Pcbp1, Pde4dip, Pdia3, Pdk4, Pdlim3, Pdrg1, Penk, Pfdn1, Pfkm, Pgk1, Phb2,
Phlda3, Phospho1, Pi16, Pitpnb, Plcg1, Plec, Plekhf1, Pls3, Pnpla2, Polr2f, Postn, Ppif, Ppp1r12c, Ppp1r18, Ppp2cb, Ppp3ca, Prdx1, Prkar1a, Psma4, Psmb3, Psmb7, Psmc5, Psme4, Tep1, Ptgis,
Ptpn11, Pxmp4, Pyroxd2, Rab5if, Rad23b, Raly, Ramp2, Rbm25l1, Rcan2, Resf1, Retsat, RGD1561117, Rhoa, Rhoc, Rnasek, Rnf10, Rnf7, Rpl10, Rpl10a, Rpl12, Rpl23, Rpl29, Rpl39, Rps10, Rps15,
Rps19, Rps5, Rps8, Rpsa, Rraga, Rtl8a, Rtn4, S100a16, Samm50, Scn1b, Sdhd, Sec31a, Selenof, Selenow, Serf2, Sh3bgr, Shank3, Slc12a7, Slc25a20, Slc2a4, Slc35f5, Smpd1, Snx3, Sod1, Sod2,
Son, Sorbs1, Sparc, Spop, Srrm2, St3gal5, Stat3, Stx7, Sub1, Swi5, Tagln2, Tbca, Tceal8, Tcf4, Tcp1, Tcp11l2, Tfrc, Tgm2, Timm10, Timm13, Timp4, Tln1, Tmed7, Tmed9, Tmem147,
Tmem256, Tmem38a, Tmem50b, Tmem65, Tnfrsf12a, Tnni3, Tns1, Tomm22, Tpm1, Tpm2, Tppp3, Tpt1, Trim63, Trim72, Tsc22d1, Tubb4b, Txn1, Ube2e2, Ube2l3, Unc5a, Uqcc2, Uqcrc2, Uqcrh, Urod, Usp28,
Vim, Vps29, Wbp1l, Wsb2, Xirp1, Ybx3, Zdhhc4

Down-regulated or lower (217):
Laptm4b, Slc25a4, Ackr3, Dync1li2, Cyb5a, Ibsp, Rbm10, Ankmy2, Cox14, Chchd3, Fabp2, Rxrg, Araf, Ccng1, Acsl1, Plpbp, Rps3a, Ube2g2, Psmd2, Bola3, Cdc50a, Ube2b, Rpl6, Phldb1, Pmp22,
Dusp5, Cops9, Sorbs2, Ypel3, Sert1, Capn15, Ltbp4, Scn7a, Pklr, Il6st, Fth1, Kcna2, Rere, Txnip, Junb, Cox8b, Coq3, Ndufa10l1, Apoo, Rd3l, Apln, Ankrd9, Pecr, Rrp7a, Doc2g,
Zfp36, Tarbp2, Tmed2, Hrc, Card19, Snw1, Smad5, Zfp36l1, Btg2, Igfbp5, Use1, Slco2b1, Ndufs2, Rnpep, Msl2, Banf1, Fbh1, Dsp, RGD1565889, Kmt2b, Marchf6, Mgat3, Mtarc2, Hrg, Acss2,
Eif2b4, Acyp1, Ptp4a3, Tln2, Popdc2, Pcmtd2, Mavs, Nlgn2, Myh9, Map2k1, Xpo7, Lix1l, Psma6, Gbe1, Ppp1cc, Rhog, Mrps35, Ciapin1, Prodh1, Klf4, Tmem82, Pccb, Hdac5, Pole4, Osbpl9,
Sln, Cxxc5, Dnaja2, Aqp7, Acads, Nrbp2, Dock9, Ghdc, Vdac2, Hmga2, Plaat3, Slc4a1ap, Maf1, Hadhb, G0s2, Adora3, Sdcbp, Vps51, Apoa1, Acox1, Sgcb, Clp1, Ccdc141, Prap1, Rhobtb2,
Wdr13, Acadvl, Obscn, Gpx3, Selenop, Glod5, Dlc1, Tprg1l, Phlda1, Dusp2, Slc25a3, Ndufb11, Hspb6, Cmbl, Wbp2, Mmp2, Miga2, Slc38a2, C1qbp, Galnt2, Lzts2, Schip1, Bag3, Ccdc80, Ip6k1,
Lage3, Aoc3, Pgap6, Pgam1, Fbxw5, Nptxr, Cdc5l, Inhbe, Dync1i2, Mrps23, Clpx, Fos, Ntmt1, Gfm1, Kti12, Snx33, Psma2, Gpc1, Ddx6, Hdac7, Mat2b, Acadm, Ugp2, Bpnt1, Psme1,
Sptbn1, Slain2, Tmem14c, Cpt1b, Depp1, Hspa5, Dnpep, Kcnt1, Rps11, Tmem222, Ppp1cb, Ndufv2, Tacr1, Cops4, Mcrip2, Suclg1, Tle5, Man1c1, Plk2, Hibadh, Ada, Chkb, Zfx, Gclm, Mag,
Plpp3, Faap24, Ttc1, Plat, Spink8, Trak1, Fam111a, Trnt1, Grpel1, Nedd8, Nedd4, Ccdc47, Fabp1, Baz1b, Ywhah, Id3, Ppa1
